# Genes Up-Regulated In CAG Length-Dependent Genes In 2 Mon Mouse Striatum PMID26900923

Organism: Homo sapiens
Source: Enrichr library HDSigDB Human 2021
Set type: gene signatures collected for Huntington's disease research
Resource: https://www.hdinhd.org/

Genes (34):
XRCC5, NOP14, EEF2, TAF4B, DSG1, KCNG1, CNTN6, NPY1R, TMEM72, ABCF2, MORC4, AQP1, DPYSL4, RRM2B, SFMBT2, GALNS, HOOK2, DZIP1, KLHL1, COL4A4, ABCB8, GRK4, ABCF2-H2BK1, TNNT2, PCDH20,
ARMCX6, PTPRO, LIPG, B4GALT7, EPHB6, B3GAT1, STEAP4, HTR2C, PCDHB3

Study: PMID:26900923
